Organism: Mus musculus
Source: Enrichr library Disease Perturbations from GEO
Set type: genes differentially expressed in disease samples or models against controls
Resource: http://www.ncbi.nlm.nih.gov/geo/

Up-regulated or higher (366):
Abcc9, Dld, Abcb4, Sumo1, Hmgn1, Nutf2, Oga, Ppp1cb, Gys1, Inha, St3gal5, Slc25a25, Lamp1, Qki, Larp4b, Hspa1l, Atl2, Acyp2, Atp1a2, Rps11, Mdh2, Hadhb, Ppp2r5a, Cdv3, Rps3,
Phtf2, Ogdh, Psmc6, Ndufa2, Fh1, Atp5po, Sgcg, Cdh13, Csnk1g2, Usp2, Gnas, LOC674800, Pdha1, Rps3a1, Snrp1c-ps2, Wbp1, Gas6, App, Ptov1, Uqcrh, Selenof, Psme4, Klf9, Mknk2, Hspe1,
Atp6v0e2, Elob, Paip2, Marchf6, AI314180, Gm10221, Snrpd2, Hspb8, Ccn2, Nfic, Eif4a2, Ndufc1, Coq9, Psmc2, Rps15a, Eif2s3x, Kansl2, Gm14326, Gpd1, Cox7a2, Rpl34, Mast2, Art1, Tmed4, Ncbp2as2,
Snapin, Uqcrq, Serinc3, Ahnak, Trak1, Rps27rt, Ifrd1, Hspa8, H2af-ps2, Anapc5, Bag3, Dnajb6, Itgb1, Mrpl18, H3c14, Psmd7, Rab18, Gdi1, Gspt1, Zfp706, Hsph1, Ndufb3, Surf4, Chmp2a, Qars1,
Laptm4a, Ddit4, Clip1, Rmnd5a, Ndufs5, Rpl13, Rab28, Pim3, Fabp3, Ndrg2, Zbtb20, Ap4s1, Ptp4a1, Bcl6, Zbtb17, Amot, Pdcd5, Kif1c, Ubac1, Mapkapk5, Psmd6, Ubc, Cystm1, Lmna, Ctnnb1,
Rsrp1, Atf4, Hspa1a, Vdac3, Coq10a, Acadm, Dynll1, Eid1, Mdm2, Mapk12, Pdlim1, Atp5f1c, Rad21, Cox6a2, Tsc22d1, Csde1, Uqcrc1, Atp2a2, Gm10709, Cd24a, Satb1, Ncor2, Polr2m, Ndufs2, Prdx6,
Smdt1, Mapkapk2, Irs2, Idh2, Etfdh, Pfn2, Rpl8, Pla2g12a, Tpm2, Clic4, U2af2, Tpm3, Bnip3, Golga4, Sucla2, Eif3j1, Cfl2, Pdhb, Akirin2, Psma7, Arih1, Mrfap1, Bzw2, Pde4dip, Rplp0,
Cul1, Nsa2, Timm13, Atp6v1d, Cab39, Ndfip1, Ubb, Prnp, Isca1, Eef1a2, Rnf11, Col4a2, Mef2d, Uqcr11, Pdk4, Rps2, Bmi1, Atp5mj, Snx3, Rcan1, Nav2, Rnf10, Zfp703, Pnrc2, Septin7,
Oaz2, Mgst3, Abcf1, Myom2, Art3, Ifi27, Psma6, Rhou, Myl3, Erh, Sesn1, Strn3, Lrpprc, Mt2, Cebpb, Eif3g, Cog6, Gtpbp4, Psmd12, Retreg1, Gstp1, Hspa9, Tnpo3, Dcn, Gm10845,
Cebpd, AI464131, Sdhb, Pabpc1, Oaz1-ps, Wdr5, Rpl7a, Rpl21, Stmp1, Eif4g3, Sspn, Sar1a, Adsl, Cops3, Vps4a, Rpl28, Cnbp, Myom1, Hadh, Rps6, Prkar1a, Gm11847, Rab11fip5, Myl2, Tmem14c,
Tomm34, H3f3a, Fermt2, Tiparp, Mllt3, Gpam, Rpl27a-ps4, Hypk, Atp1b3, Mrps17, Rnaset2a, Zfand5, Plk3, Phyh, Nfe2l1, Wfs1, Cisd1, Btbd1, Cst3, Fhl1, Hspd1, Ndufs1, Ubap2, Smad4, Rab5if,
Nrep, Akr1a1, Ptma, Bin1, Rtn2, Trappc2l, Ccng1, Ptp4a2, GM19558, Limch1, Ndufb9, H2az1, Ldb3, Skic8, Slmap, Nucleolin, Lpl, Pdlim3, Psma4, Rps7, Myl12b, Eif1, Nfib, Ndufab1, Acadl,
Myh7, Txn1, Wbp1l, Trp53inp2, Sypl1, Cox17, Rnf141, Slc66a2, Psmd4, Tnnc1, Nr4a1, Srp14, Aox1, Serping1, Gsk3a, Xirp1, Mbnl1, H2bc4, Jtb, Acsl1, Timm17a, Rab10, Nek7, Rac1, GM19286,
Gyg1, Gstk1, Napa, Prdx1, Srpk3, Vamp5, Map2k3, Rnf181, Rtn4, Eif3c, Ryr1, Rhoq, Tnnt1, Dcun1d5, Clk1, Lims1, Rnf14, Slc25a11, Lmo7, Npm1, Hsp90ab1, Kpna1, Psmb1, Nnt, Padi2,
Nrap, Psma2, Mb, Akr1b1, Sem1, Tnni1, Col15a1, Ankrd2, Csrp3, Pam16, Cpe, Twf2, Gadd45g, Eef1a1, Tmem119, Ran

Down-regulated or lower (234):
1810009A15Rik, Acads, Aco2, Acta1, Actb, Actn3, Adam5, Adss1, Aimp2, Akr7a5, Aldoa, Alg2, Ank1, Hap1, Aph1a, Arf5, Arhgdia, Atp2a1, Atp5mk, Basp1, BC004004, BC023829, C1qc, Ca3, Calm1,
Camk2b, Carm1, Casq1, Cbfb, Cckbr, Cd99, Cfd, Chad, Ckb, Ckm, Clptm1, Col1a1, Col1a2, Copb2, Cops8, Cox5b, Cox6a1, Cox6c, Cox7c, Creb3l1, Cryl1, Csf1, Csf1r-ps, Csnk1a1, Csnk2b,
Ctnnd1, Ctrb1, Ctsd, Cyc1, Cyp21a1, Dapk2, Dazap1, Des, Dhrs1, Dkk3, Dmpk, Dnpep, Dpcd, Dpy30, Dvl1, Eci1, Eno1b, Eno3, Ephb6, Fabp5, Fmc1, Foxl1, Frmd8, G0s2, Gaa,
Galnt1, Gapdh, Gatd3a, Gcdh, Gm10154, Gm12693, Gm6570, Gm9222, Gnai2, Gng5, Got2, Gpi1, Gpr12, Gpr27, Gpr50, Gpx1, Gpx3, Grina, Gsn, Gstm1, Gstm3, H19, H2-T18, H2bc22, H6pd,
Hba-a1, Hba-a2, Hba-ps3, Hbb-b2, Hcfc1r1, Hcn2, Hdgf, Hmox1, Hoxd10, Htra2, Ica1, Il27ra, Kcmf1, Kcnd3, Klhl21, Krtcap2, Ldha, Ly6a, Ly6e, Lypla2, Med22, Mfge8, Mlycd, Morf4l1, Mrpl30,
Mrpl52, Mt3, Myh1, Myh4, Myl1, Mylpf, Myoz1, Mypop, Nadk, Naxe, Ndufa13, Ndufa3, Ndufa5, Ndufa7, Ndufb5, Ndufb7, Ndufs6, Ndufv1, Nipsnap2, Nr1d1, Nt5dc3, Nudcd3, Nudt3, Oc90, Or13j1,
Pcid2, Pdap1, Pfkm, Pgk1, Pgm2, Phf1, Phlda3, Phpt1, Pkm, Plec, Plekhb2, Ppia, Ppl, Ppp1cc, Psma3, Psmd11, Psmg3, Ptms, Pvalb, Pygm, Qdpr, Rabac1, Rae1, Rapsn, Rnasek,
Rnf208, Romo1, Rpia, Rpl7, Rps10, Rps24, Rps26, Rsph1, Sdhc, Selenot, Serpinf2, Sgta, Slc3a2, Snta1, Snx9, Spats2, Sprr1b, Sprr2e, Sprr2g, Sptbn1, Srpra, Stard7, Stk40, Stom, Stub1,
Suclg2, Svil, Syngr1, Tagln, Thap4, Timm23, Tle5, Tmem160, Tmem205, Tmem259, Tnfrsf1a, Tnnc2, Tnni2, Tnnt3, Tpgs2, Tpi1, Tpp1, Tpt1, Txnip, Txnrd3, Ube2l3, Ung, Uqcrc2, Vps29, Vps72,
Wdr83os, Xpr1, Ybx1, Ybx3, Ywhab, Ywhag, Zc3h3, Zfp385a, Zmynd11

Gene set: Nemaline Myopathy C0206157 mouse GSE3384 sample 78
Study: GSE3384
